# BC-02-WF67_0.01uM

Organism: Homo sapiens
Source: Harmonizome dataset NIBR DRUG-seq U2OS MoA Box Gene Expression Profiles
Set type: drug perturbation
Association: gene-drug perturbation associations by differential expression of gene following drug perturbation
Measurement: gene expression by RNA-seq

Dose=0.01uM, Dilazep, Adenosine Reuptake Inhibitor targeting SLC29A1, SLC29A2 (Novartis, 3074)

Increased expression (6):
- RPS11 (ribosomal protein S11)
- JPT1 (Jupiter microtubule associated homolog 1)
- ANXA2 (annexin A2)
- SRP14 (signal recognition particle 14)
- RPS9 (ribosomal protein S9)
- LRR1 (leucine rich repeat protein 1)

Decreased expression (1):
YIPF2

Link: https://pubchem.ncbi.nlm.nih.gov/compound/3074
